Gene list: CPC006 PC3 6H-dorsomorphin dihydrochloride-10.0
Species: Homo sapiens
Database: Enrichr library LINCS L1000 Chem Pert
Set type: genes differentially expressed after treatment with a drug or compound
Resource: https://clue.io/

Up-regulated or higher (123):
- AAGAB (alpha and gamma adaptin binding protein)
- ABHD2 (abhydrolase domain containing 2, acylglycerol lipase)
- ADCY9 (adenylate cyclase 9)
- ADH5 (alcohol dehydrogenase 5 (class III), chi polypeptide)
- ADRA1A (adrenoceptor alpha 1A)
- ADRB3 (adrenoceptor beta 3)
- AHCYL2 (adenosylhomocysteinase like 2)
- AMDHD2 (amidohydrolase domain containing 2)
- AMPH (amphiphysin)
- AP1S1 (adaptor related protein complex 1 subunit sigma 1)
- AP2S1 (adaptor related protein complex 2 subunit sigma 1)
- APOA1 (apolipoprotein A1)
- APOOL (apolipoprotein O like)
- ARF4 (ARF GTPase 4)
- ARHGAP12 (Rho GTPase activating protein 12)
- ARHGEF16 (Rho guanine nucleotide exchange factor 16)
- ATP2B1 (ATPase plasma membrane Ca2+ transporting 1)
- ATP6V0A1 (ATPase H+ transporting V0 subunit a1)
- AURKA (aurora kinase A)
- BATF (basic leucine zipper ATF-like transcription factor)
- BAZ2A (bromodomain adjacent to zinc finger domain 2A)
- BCKDHB (branched chain keto acid dehydrogenase E1 subunit beta)
- BLVRB (biliverdin reductase B)
- C11orf71 (chromosome 11 open reading frame 71)
- C2orf68 (chromosome 2 open reading frame 68)
- C2orf72 (chromosome 2 open reading frame 72)
- C6orf47 (chromosome 6 open reading frame 47)
- CACTIN (cactin, spliceosome C complex subunit)
- CASP10 (caspase 10)
- CBFA2T2 (CBFA2/RUNX1 partner transcriptional co-repressor 2)
- CCDC59 (coiled-coil domain containing 59)
- CCNC (cyclin C)
- CCND2 (cyclin D2)
- CCND3 (cyclin D3)
- CD24 (CD24 molecule)
- CD84 (CD84 molecule)
- CHML (CHM like Rab escort protein)
- CLCN4 (Cl-/H+ antiporter 4)
- CLCNKB (chloride voltage-gated channel Kb)
- COPS8 (COP9 signalosome subunit 8)
- CYP1A2 (cytochrome P450 family 1 subfamily A member 2)
- DDX28 (DEAD-box helicase 28)
- DRD1 (dopamine receptor D1)
- EBF2 (EBF transcription factor 2)
- EFR3B (EFR3 homolog B)
- EP400 (E1A binding protein p400)
- ETF1 (eukaryotic translation termination factor 1)
- F3 (coagulation factor III, tissue factor)
- FAM234B (family with sequence similarity 234 member B)
- FGFR3 (fibroblast growth factor receptor 3)
- FKBP1A (FKBP prolyl isomerase 1A)
- GAPDH (glyceraldehyde-3-phosphate dehydrogenase)
- GM2A (ganglioside GM2 activator)
- GOLGA1 (golgin A1)
- GOLGB1 (golgin B1)
- GTF2H2B (general transcription factor IIH subunit 2B (pseudogene))
- HAVCR1 (hepatitis A virus cellular receptor 1)
- HFE (homeostatic iron regulator)
- HSPG2 (heparan sulfate proteoglycan 2)
- HTT (huntingtin)
- ID4 (inhibitor of DNA binding 4)
- IDUA (alpha-L-iduronidase)
- IFT81 (intraflagellar transport 81)
- IL16 (interleukin 16)
- INPP5B (inositol polyphosphate-5-phosphatase B)
- ITGA2 (integrin subunit alpha 2)
- ITGB4 (integrin subunit beta 4)
- ITGBL1 (integrin subunit beta like 1)
- ITPR1 (inositol 1,4,5-trisphosphate receptor type 1)
- KAT8 (lysine acetyltransferase 8)
- KAZN (kazrin, periplakin interacting protein)
- KBTBD11 (kelch repeat and BTB domain containing 11)
- KCNK15 (potassium two pore domain channel subfamily K member 15)
- KDM4C (lysine demethylase 4C)
- KIF17 (kinesin family member 17)
- KIF1B (kinesin family member 1B)
- KIR3DL1 (killer cell immunoglobulin like receptor, three Ig domains and long cytoplasmic tail 1)
- LHCGR (luteinizing hormone/choriogonadotropin receptor)
- LOX (lysyl oxidase)
- MAP3K3 (mitogen-activated protein kinase kinase kinase 3)
- MAP4K5 (mitogen-activated protein kinase kinase kinase kinase 5)
- MAPKBP1 (mitogen-activated protein kinase binding protein 1)
- MIS18A (MIS18 kinetochore protein A)
- MTCL2 (microtubule crosslinking factor 2)
- NAV2 (neuron navigator 2)
- NCAPD2 (non-SMC condensin I complex subunit D2)
- NEMP1 (nuclear envelope integral membrane protein 1)
- NOTCH1 (notch receptor 1)
- NR0B1 (nuclear receptor subfamily 0 group B member 1)
- NR0B2 (nuclear receptor subfamily 0 group B member 2)
- NR2E3 (nuclear receptor subfamily 2 group E member 3)
- NRF1 (nuclear respiratory factor 1)
- NRG1 (neuregulin 1)
- NRSN2 (neurensin 2)
- NRTN (neurturin)
- NUPR1 (nuclear protein 1, transcriptional regulator)
- OR10J1 (olfactory receptor family 10 subfamily J member 1)
- OSM (oncostatin M)
- PAX4 (paired box 4)
- PCLAF (PCNA clamp associated factor)
- PGRMC1 (progesterone receptor membrane component 1)
- PIGF (phosphatidylinositol glycan anchor biosynthesis class F)
- PLCE1 (phospholipase C epsilon 1)
- PNOC (prepronociceptin)
- PPFIA1 (PPFI scaffold protein A1)
- PPP1CA (protein phosphatase 1 catalytic subunit alpha)
- PRCP (prolylcarboxypeptidase)
- PROM1 (prominin 1)
- PRR16 (proline rich 16)
- PVR (PVR cell adhesion molecule)
- RENBP (renin binding protein)
- RETREG2 (reticulophagy regulator family member 2)
- RIPOR1 (RHO family interacting cell polarization regulator 1)
- SYNRG (synergin gamma)
- TAF4 (TATA-box binding protein associated factor 4)
- TGFB2 (transforming growth factor beta 2)
- TGM2 (transglutaminase 2)
- TM4SF1 (transmembrane 4 L six family member 1)
- TMPRSS3 (transmembrane serine protease 3)
- TNK2 (tyrosine kinase non receptor 2)
- UBE2C (ubiquitin conjugating enzyme E2 C)
- WASHC3 (WASH complex subunit 3)
- ZWILCH (zwilch kinetochore protein)

Down-regulated or lower (87):
SPEN, LIPA, BGN, MTERF3, RIPOR2, RPL39L, SEC61A2, JMJD6, CDC42, SNHG20, C5, DYNLL1, USP6NL, ADAM11, TFDP1, PPIG, BABAM2, PCM1, EML3, UTP25, BBS4, SNTB2, HPRT1, PPP1R17, CCR9,
HEMK1, HOXD11, CMKLR1, NOSIP, COL2A1, ACRV1, INPP1, CDK6, PGRMC1, ALMS1, CACNA1I, HS3ST1, EPHA3, STAT5B, CD84, MTCL2, NENF, TPI1, GDI2, FOXG1, HNRNPH2, ABCF2, MAP3K4, KCNJ12, C2CD2,
ERAP1, ETHE1, GAR1, DIAPH1, NRAS, FKBP4, CHM, PSME2, AMBN, TSPAN3, TCF20, LYRM1, DAXX, CHIC2, CAMK1G, GRAMD1C, DNAAF2, SESN1, DMAC2L, ANO2, GADD45A, CLEC4M, FPR3, CYP4A11, ELAVL1,
SNX13, EGFR, GAP43, MVB12B, APOE, PTK2B, EPB41L2, ADSL, BAIAP2, CRK, CUX2, CENPM
